Cell-essential genes in TE-8
Homo sapiens, BioGRID ORCS

Genes with a Scaled Bayesian Factor (BF) greater than 0 were identified as fitness genes (hits) for this cell line in this CRISPR screen. The modified BAGEL analysis computed gene-level BFs by the sgRNAs by averaging them instead of summing them. A 5% FDR threshold was used.

Cells: TE-8 (Esophageal Squamous Cell Carcinoma Cell Line)
Setup: Timecourse, 14 Days
Phenotype: cell proliferation
Library: Human CRISPR Library v.1.1 (CRISPRn, knockout, Cas9)
Format: Pool, negative selection
Genes scored: 17995
Analysis: BAGEL
Hit criterion: Score.1 (Bayes Factor) > 0.0
Study: Behan FM (2019), PMID 30971826

Hits (1835):
FTH1, ALG2, RPL12, SLU7, NVL, TSR2, PSMA1, MYC, CCT3, ATP6V0C, RPAP1, CHMP2A, PSMA7, DONSON, YJU2, ALYREF, IGBP1, EIF3B, WDHD1, SF3B4, CENPM, UFD1, CDC45, SMC3, NPIPA5,
SNU13, NEDD8, NCBP2, NARS1, CIAO3, NAA50, MFAP1, MED6, MED4, MED14, MED11, MDN1, MCM7, MCM2, MAT2A, MARS1, MAD2L1, LSM5, LSM3, LSM2, LRR1, LONP1, KIF23, KIF11, ISCU,
INTS9, IARS1, HSPA9, HMGCS1, H2BC7, H2BC3, HARS1, GTPBP4, GTF2E2, GTF2E1, GTF2B, GINS4, GINS2, GINS1, FAU, FARSB, FAM86B1, ESPL1, ERH, ERCC3, ELAC2, EIF4E, EIF3I, EIF3A, EIF2S3,
EIF2B2, EIF1AX, EEF2, DYNLRB1, DTL, DHDDS, DDX56, DCTN6, DARS1, DAD1, CTDP1, CSE1L, CRNKL1, CPSF6, INTS11, CPSF3, COPS5, COPB2, CLP1, CKAP5, CDK7, CDK1, CDC7, CDC27, CDC16,
CCT8, CCT4, CCND1, CARS1, BUB3, BRF2, BIRC5, BCL2L2-PABPN1, BANF1, AURKB, ARL2, ARIH1, AQR, ANAPC10, ANAPC1, ALG1L1P, ALG1, ACTR10, ABCE1, TSLIG1, YRDC, YARS1, XRCC6, WEE1, WDR33,
WDR1, VPS28, VPS25, VCP, USP39, UBL5, UBE2M, UBE2I, UBA52, U2AF1, POLR1F, TUBGCP4, TTC27, TRNT1, TRAPPC8, TRAPPC3, TOP2A, TICRR, THOC2, SRSF7, SRSF3, SRSF2, SRP54, SRP19, SPC25,
SPC24, SOD1, SNRPG, SNRPF, SNRPE, SNRPD3, SNRPD1, SNRPB2, SNRPA1, SMU1, SF3B5, SF3B3, SF3B6, SF3A3, SF1, SBDS, SARS1, SACM1L, RUVBL2, RTF2, RSL24D1, RRN3, RRM1, RPSA, RPS8,
RPS7, RPS4X, RPS3, RPS29, RPS28, RPS27A, RPS23, RPS21, RPS20, RPS19, RPS16, RPS15A, RPS15, RPS14, RPS12, RPS11, RPL8, RPL7A, RPL7, RPL6, RPL5, RPL37A, RPL34, RPL32, RPL31,
RPL30, RPL3, RPL27A, RPL26, RPL23, RPL21, RPL19, RPL18A, RPL17, RPL15, RPL13, RPL11, RPL10A, RPA3, RPA1, RGPD6, RBM14, RANGAP1, RAN, QARS1, PUF60, PSMG4, PSMD3, PSMC2, PSMB4,
PSMB3, PSMA6, PSMA3, PSMA2, PRPF8, PRPF38A, PRPF19, PRIM1, PPWD1, PPP2CA, PPIL2, POLR3B, POLR3A, POLR2K, POLR2G, POLR2D, POLR2B, POLR2A, POLD1, PMPCB, PLK1, PKMYT1, PHF5A, PHB2, PHB1,
PCNA, PCBP2, PAFAH1B1, ORC6, OGT, NUTF2, NUBP1, NSF, SKA1, DTYMK, LSM7, RPL38, PSMC4, MAK16, TUBA1B, EFTUD2, DDX47, MED31, GMPPB, POLD2, CRKL, PSMA5, DDX54, MED20, EIF2B5,
RACGAP1, SUPT16H, SEC61A1, PSMB2, SS18L2, SEC61G, KIN, PRELID3B, PRPF31, NUF2, SNW1, NOP58, SSU72, SART3, RPLP0, SEM1, PLGLB2, RBMX, ABCB7, DDX39B, SEC13, CCNK, UXT, RPA2, POLR1B,
PMF1, GPN2, GPN1, TOP3A, COPB1, VARS1, PSMD11, EIF1, XAB2, LTO1, CWC22, CDC23, GRB2, SRBD1, KPNB1, TCP1, HSPA8, RPL36, MCL1, SPOUT1, KIF18A, CPSF2, EPRS1, DDB1, RBBP5,
ATP6V1A, NCBP1, SF3B2, TBCD, SUPT5H, LYRM4, POLR2F, VIRMA, RFC5, POLR2C, NPLOC4, PLK4, PPP1R10, PRELID1, CENPN, WDR75, SUPT6H, HNRNPK, TUBGCP3, BUD23, EGFR, RPL23A, COPS6, NUP88, BCL2L1,
MRPS21, ATP6V1B2, PSMC3, NAPA, SNRNP27, CCNA2, MCM3AP, CENPK, GTF2A2, UPF2, ECD, DYNC1I2, PNN, PRC1, INTS4, HNRNPL, INTS7, TUBG1, DHX15, DDOST, RAD51, PPP1R7, FNTA, TAF6, USP5,
KCMF1, GEMIN8, DMAP1, GRPEL1, TRMT112, PSMD6, ISG20L2, PCID2, DDX20, SYMPK, SDAD1, MCM6, TPR, UBTF, CENPW, PRKRA, RIOK1, CDC20, NIFK, CCT6A, EIF4A3, RPLP1, WDR77, MTBP, NUP133,
HEATR1, ATP6V0D1, MEPCE, RBX1, PSMC6, PSMB5, SLC35B1, PREB, PSMD12, HAUS1, GMNN, NSA2, SF3B1, U2AF2, NDE1, FBXO5, POLR3H, SMC1A, GEMIN5, NIP7, TXNL4B, DBR1, SSRP1, THOC1, MED17,
EIF2B4, GPKOW, UTP18, RHEB, SPCS3, SNRPD2, NOP16, NOP56, DBF4, POM121C, PHAX, NAT10, EIF5A, RBM17, RFC4, PPAN, NAA15, EP300, TONSL, POLR2E, SNRNP25, XPO1, HAUS4, COPS4, ARFRP1,
CHEK1, SAP30BP, UBE2C, RBBP8, UTP6, NUP160, COPS2, CDK9, LCE1E, TANGO6, HNRNPH1, PAK1IP1, SMC2, WDR82, HAUS6, GPX4, PWP2, PRMT1, PRPF4, SRSF1, BCAS2, STX18, COPZ1, CHMP6, CDC37,
RPS18, CHAF1B, PFDN5, ELL, MCM5, NSL1, CFAP298, HAUS3, TOPBP1, USP37, PFDN2, MTREX, FBL, ZNHIT2, ANKLE2, KAT8, RRS1, PNPT1, HCFC1, WDR3, GUK1, PTPN11, MED30, CSTF3, INTS2,
CDC6, GTF3C1, UPF1, CENPC, TRAPPC1, RAD21, SRP68, CAPZB, RPS5, DHX37, EFL1, XRCC5, RRM2, EIF3F, ZC3H8, ZCCHC9, LARS1, PPIL4, UTP11, ATR, PSMA4, MED28, RSL1D1, KARS1, NRDE2,
PTBP1, BYSL, AFG3L2, H2AC14, SNRPB, CTCF, POLR1H, INTS3, DUT, SNAPC3, DDX3X, RARS1, CDC5L, BRD4, COPA, PYROXD1, TUBGCP2, TFIP11, SNAPC1, TOMM22, RAC1, TRIAP1, ATP6V1E1, LSM4, PSMB1,
DNAJA3, METAP1, EIF3D, ACTL6A, WDR12, SMC4, THAP1, MED22, AAMP, SGO1, ELOB, EXOSC6, SNF8, NUP85, SNAPC4, MED29, TUBB, DHPS, PGGT1B, SNAPC2, EIF2B3, CLNS1A, PSMD4, NELFCD, TAF12,
PPP1R12A, HINFP, BMS1, SMG6, GEMIN4, ACTR1A, SDE2, RPAP2, ANAPC4, ANAPC5, GNL3, RPL36A, MVK, NUP93, TUBB4B, CINP, NEDD1, SMG1, RAE1, NKAP, CUL3, IFITM3, CENPE, UTP4, BUB1,
ALG11, SRRT, SPDL1, POLR2H, SYF2, COPS8, UTP23, CLSPN, RPP38, NAA38, DDX21, SUZ12, IK, CDT1, POP1, RPF2, INCENP, WARS1, RBBP6, TPX2, DHX9, PDCD7, DKC1, USPL1, CHCHD4,
NDC80, CCNH, AARS1, HJURP, RFC2, NOL10, PMF1-BGLAP, EXOSC9, WDR43, BET1, DHX16, NUP155, UBA1, TUT1, TBCB, RBM25, THOC7, RPL18, TBCA, UTP25, ZPR1, RPS24, ALG14, PAM16, PSMD2,
SPCS2, TARS1, RPN1, COPE, PNO1, DDX18, CDC123, POLR3F, TMEM258, UFC1, PRMT5, RPL14, RPL7L1, GBF1, RPL27, PRPF40A, PSMB7, SCFD1, ETF1, NELFE, SKP1, NUDT21, TUBGCP5, RNGTT, DDX10,
ARCN1, INTS10, GSPT1, DDX59, INTS5, POLA1, CIAO2B, CRCP, SNAPC5, TXNL4A, THOC5, WDR70, SRPRA, RABGGTB, TMED10, FARSA, RTEL1, POLA2, PSMD14, RPS9, PPP2R1A, PPP1CB, POLR2I, EIF2S1, CHERP,
CCT2, DSN1, RFC3, PES1, POLD3, RPS13, MCM4, FCF1, URI1, SMNDC1, MPHOSPH10, PSMG3, RUVBL1, TTC1, POMP, NUS1, SF3A1, HYPK, CCT7, RIOK2, AFG2A, USP7, PPP1R11, HMGCR, NPAT,
KANSL2, PABPN1, UBE2L3, HAUS5, FIS1, MARCHF5, PRPF38B, RBBP4, RPL13A, POLR2L, CIAPIN1, FBXW11, FDX2, GEMIN6, TAF1, NUP153, TSG101, ZBTB17, USP36, INTS8, ORC1, POLE, ASH2L, VBP1, RRP12,
LUC7L3, H2BC9, RRP15, SENP6, POLR3E, TAF1B, NRF1, RMP24, ABCF1, CMPK1, EBNA1BP2, SNRNP70, EIF6, LSM6, SUPV3L1, TUBA1C, CDK11A, VOPP1, RABGGTA, SFPQ, CTR9, BCCIP, LIN52, ABT1, GTF2A1,
SF3A2, POLR3C, ELOC, HGS, BUB1B, DPY30, DYNC1H1, RRP9, RINT1, H2BC4, FAM32A, INO80, GTF2H4, RPL4, PSMB6, POLE2, TIMELESS, YKT6, BUD31, ATXN10, BRF1, EXOSC3, DCTN3, YAE1, GPS1,
ALG5, PDRG1, GNL2, MRPL34, PFDN1, TXNRD1, SNRNP40, H3-4, POLR1C, SAP18, TUBGCP6, NOC4L, TINF2, SLC9B1, NOL7, PSMD1, WDR55, TTI2, CTPS1, DHX8, THOC3, YBX1, TNPO3, ZNF207, GTF2F1,
CSNK1A1, ACTR2, TTK, RNMT, POLR1A, DNMT1, RCL1, GARS1, PLRG1, HNRNPC, TOP1, RPL35A, EEF1G, GEMIN7, MED27, DDX24, PMPCA, LTV1, POP5, ERCC2, TIMM44, PRPF3, CDC73, RRP1, CDC26,
CENPA, NUBP2, RNF113A, LANCL2, ZNF407, WDR36, EIF3C, EIF3CL, YTHDC1, SYS1, KRR1, RPL22, LCE1A, CHAF1A, TRAPPC5, EIF1AD, PPP1R8, NOP10, SLC25A3, ESS2, VPS37A, U2SURP, ZC3H13, GPHRA, PPP2R2A,
PABPC1, HTATSF1, MT1E, NUP205, EXOSC7, NCKAP1, CEBPZ, IARS2, DNAJC17, RPF1, FNTB, XRN2, TTI1, RPS6, SLC7A6OS, TGS1, INTS1, BAP1, TXN, ARPC4, TBC1D3F, ANAPC2, HAUS7, EXOSC2, TIMM9,
KNL1, METTL16, THG1L, GTF3A, NUP43, CENPL, RMP64, CACTIN, NOP14, ZMAT2, TAF1A, ATP6AP2, UBAP1, PCF11, GTF2F2, NFYB, BRIX1, NHP2, SASS6, H2BC13, SSB, PSMC1, H2BC15, RFC1, NUMA1,
HSPA13, GTF3C2, ATP6V1G1, AHCTF1, ARMC7, DCTN5, FKBP1A, KRTAP5-6, NDUFC2-KCTD14, NCAPG, MED21, DHFR2, TRAPPC2, TELO2, NAE1, GGTLC2, DENR, ALG13, RAMAC, ADAR, NUP54, WTAP, SON, SNRNP35, NUP107,
DDX49, GTF2H1, YPEL5, GTF2H2C, DPAGT1, MAX, SRP9, POP7, EIF5, PFDN6, CCDC59, SMG5, MED7, MTOR, EEF1B2, MCM3, NOM1, TRMT5, DGCR8, RPL35, DCTN2, MIB1, CCT5, PAF1, NGDN,
NOC2L, TERF1, RFT1, NOLC1, ARGLU1, RNPC3, UBA3, SRRM1, PTPN23, NOL6, TNFSF10, TIMM10, MMS22L, METTL14, AKIRIN2, ZNG1A, SKA3, YY1, KRTAP5-10, MED10, TRA2B, TAF2, ENY2, ICE2, ZNF431,
NAA20, FSAF1, MIS12, AATF, HNRNPU, ILF2, ICE1, JUNB, ATP2A2, RCC1, TRRAP, ATP6V1C1, GOLGA6A, HAUS8, RBM39, DDX52, GEMIN2, COX20, TRAPPC13, TCOF1, RPN2, CDC40, CCDC174, H2BC11, LEMD2,
UBA2, CDC42, SNRNP200, IGF1R, SNRPC, NELFB, VPS53, LSG1, SMARCA5, CPSF1, LSM10, NAA10, TGFBR1, TAF10, RBM19, RAPGEF1, ZNF830, MED26, WDR5, EXOC3, HSP90B1, EED, CDCA8, LSM11, NMD3,
TSEN2, NHLRC2, TARDBP, CAB39, SLC39A7, INTS12, PISD, PLA2G10, ISY1, MASTL, UBB, EIF4G2, DDX23, ATP5PB, PSMD13, POTEI, ZNG1C, NACA, ACO2, OPA1, NLE1, AURKA, HYOU1, RACK1, SAE1,
NUP214, EIF3G, PPP1R15B, RPP30, SOD2, RAD17, TSR1, SUDS3, RPTOR, NOL11, SKA2, NUP62, H2AC6, EMC7, RBMX2, METAP2, RNPS1, RPL37, ATP6V1H, MZT1, CYFIP1, FIP1L1, MYBBP1A, ERCC6-PGBD3, SART1,
POLR3K, SRP72, RPP21, ANAPC11, MCTS1, PRDM10, ASCC3, RRP7A, SETD1A, UTP14A, NOPCHAP1, AP2M1, TBCC, RPAP3, CCNB1, ALDOA, TOMM40, EXOSC4, EXOSC5, RASA4, NDUFB9, RPS10, RPL10, GGPS1, SDHC,
OSBP, H3C14, VMP1, PIK3C3, IMP4, H2AC12, RPP14, COPS3, SRCAP, BOP1, MYH9, NELFA, UQCRQ, AK6, IDH3A, BANP, SRSF11, MAEA, SNUPN, TAF13, LAS1L, PSMG1, ATP6V1D, DDX41, POLR1G,
NCAPD2, RPLP2, MED9, PIK3R4, CDK4, GEN1, NUP98, ISCA2, XPO5, DDX27, PRPF18, MRPS14, EIF3E, ATP1A1, PGAM4, CWF19L2, NRBF2, TIPIN, SRSF10, PDCD5, RNF20, NUP50, EIF2S2, MAD2L2, ACTR3,
CCDC12, GMPS, ANAPC15, GINS3, WDR48, ESF1, TMA16, NOL9, MCM10, RBM22, GOSR2, MCPH1, CLASRP, IL6ST, ARPP19, RPL28, NFYC, TP53RK, ZNF236, BUD13, STT3A, GFER, EZH2, AP1S2, DROSHA,
GPATCH1, RANBP2, ZMAT5, DDX51, RNF8, DDX46, DNAJC8, HSPE1, SLC25A5, AFG2B, LIN9, PRPF39, PTK2, POU2F1, RTF1, ATP5MG, CSNK2B, MSTO1, ZCCHC14, GNL3L, UBE2NL, BPTF, SRFBP1, RHOA, NDUFB3,
USP17L5, PRAMEF6, NOP9, SSR2, H2BC6, TDP2, BARD1, CD3D, LENG8, BRD2, H2AJ, EGR2, VHL, SRPRB, DAP3, KRTAP9-4, CRCT1, PPP4C, CSTF1, TMEM183A, PPP1R2, PWP1, URB2, CMIP, INTS15,
HAPSTR1, BRAT1, PAXBP1, ATP6V1F, SLBP, PPA1, KRTAP12-4, EXOC4, BACC1, OCIAD1, ZNF98, DHFR, SRP14, GPN3, NOC3L, WDR25, CNOT9, NFS1, ARF4, YJU2B, ATP6AP1, LCE1F, GGTLC1, YWHAE, RTTN,
UBE2D3, WDR18, MED8, MTPAP, TPI1, TAF7, LCE2A, EIF2B1, NUP58, POLR1E, RBM33, 729574, COX19, DHX38, EIF3J, PTP4A1, TAF8, NOP53, EIF5AL1, RBM10, GLRX5, PPIAL4G, PCBP1, PRKRIP1, NAA25,
CHMP5, PRPF6, NUCLEOLIN, ZFP36L1, ARHGAP11A, EXTL3, EXOSC8, EEF1A1, SVBP, RAB7A, PRR13, ST3GAL6, ORC5, ADSS2, EWSR1, PDCL, GYPE, POU5F1, RPAIN, HIGD2A, EIF5B, OSGEP, ZNF492, RPS2, URB1,
AP2S1, HEPN1, H2BC8, TIMM13, MRPS5, USP9X, SEC63, DDX11, MMS19, SNRNP48, DNAJB11, CEP295, SNIP1, POLR3D, BRAP, MRPS34, DNTTIP2, POP4, GOT2, PNISR, CD9, NOL8, WAC, HSPA5, PSTK,
POLR1D, UBA5, LETM1, IMP3, SUMO2, RB1CC1, TADA2B, AKR1B15, CEP85, PPIL1, NUDC, MRPL36, SKIC8, CDCA5, UBR4, UTP15, METTL15, HMGA1, VCY, PYURF, TRAPPC11, GET3, WBP11, SNX6, WAPL,
BECN1, LDHA, TUBG2, OIP5, RPS19BP1, ERVW-1, RIC1, XAGE3, UBE2H, HSCB, SPRTN, RBM42, PALM2AKAP2, TLK2, ATP5F1A, SCG5, HSBP1, USP8, ACIN1, NAPG, PIGY, GABARAP, LUC7L2, MRPL10, ZNF335,
UBE2V1, COX17, RBM8A, CARM1, STXBP3, NPM1, SUPT4H1, PDCD11, SFSWAP, LCE2D, SHOC2, SLC39A10, MNAT1, MRPS18C, APIP, INTS14, DUXA, KRTAP21-1, EXT2, NKAPD1, LIMS3, RCN2, MRPL4, PPP6R3, H3C11,
ROCK2, COIL, FAM91A1, TTF1, SARS2, UTP20, BTAF1, MYL12A, SHLD2, SBNO1, DCTN1, ATP5F1D, MED18, MTERF3, POTEJ, H2BC26, SSX2, MFN2, UGP2, INO80B, TRIM49D1, PDIA6, NDUFAB1, ZNF593, KIFBP,
CNOT7, SAP130, CHMP3, AP3S1, POM121, KRTAP5-11, CCNYL1, NDC1, GABPA, NFYA, NUFIP1, SUGT1, PIGW, TBL1XR1, CEP192, ORC3, OTUD4, NRBP1, DHRSX, GAB1, UBA6, SUCLA2, ZNF486, ALG8, CMC1,
OSTC, DCAF15, MAGOH, RSPH10B2, WDR83, SHLD1, ADAT3, SHQ1, RGPD2, MCRS1, MRPL43, ATP5PD, OTUD5, MRE11, ZNF141, NAA30, RPP40, TAS2R10, RRP36, SEH1L, SPAG5, MRPL41, RHOQ, KANSL3, RBMXL1,
DNAJC9, MRPS10, PHGR1, H2AB1, CMC2, RPE, GSTA5, VPS29, PSG2, TSEN54, CENPI, SUGP1, SUB1, SPMIP10, ACTR6, MIS18A, NUCKS1, ARPC2, KRT8, LAGE3, RSRC2, LLPH, PTTG1, GOLGA6B, TEFM,
RSPH9, INTS13, UGT1A5, DSCR4, NDUFS8, DNAJA1, SCARF1, SMS, UPK3BL1, MTFMT, LMNB1, RBM28, OTOP1, STN1, HAUS2, GAR1, PTTG2, ASIC1, DNLZ, SEL1L, ZNF705G, PELP1, SFTA2, TEX19, PDPK1,
IER3IP1, RBSN, ZWINT, RAB14, ILF3, SNAPIN, INTS6, CEP70, ATG9A, UQCR11, AZI2, CCDC93, VPS72, KCNJ9, ITGB1, STKLD1, MPHOSPH8, KRTAP9-6, SURF6, ASNS, RARA, EIF3M, DICER1, LILRA6, STIL,
KLF16, PFDN4, VPS35, DRD5, H2AC25, ARHGEF38, MRPL57, DMRTB1, VPS51, VTI1B, ZNF674, SAMD9L, TAS2R46, ACTG1, EXOC5, EIF4B, SYT15, VEZF1, CIAO2A, ZNHIT1, FEN1, TAF1C, FAR2, TUFM, EIF1AY,
CCDC9, CLCC1, CHKA, ORC4, MT1B, ANLN, ZNF212, TADA2A, NOL12, PSMD7, PRP4K, KDM8, NCKAP5L, MRPL18, MAU2, COX7B, CHMP4B, CHMP7, ADH5, CNGA1, VEZT, CNOT3, LTF, STAT3, PFN1,
EBLN1, ZNF148, SPRR1B, FAM133B, AIRIM, MED19, MIS18BP1, PARL, ODR4, MAP2K4, SMG7, TM2D2, PRCC, SEC62, RIPK1, BNIP3, EFHD2, DSG4, CMTR1, DSEL, MRGBP, GTF2H2, MRPL48, C12orf57, LARP1B,
RPL36AL, CKAP2L, TMEM184C, SRSF6, ZNF85, TOR1AIP2, CTTN, SCGB1C1, MRPS35, PPIA, CCNC, POMZP3, TCEAL3, DCUN1D1, PRR3, RAP1B, TIPRL, MRPL35, MRPS18A, UVRAG, MPPE1, FBXO11, ILK, ZNHIT6, ECT2,
RNF103-CHMP3, EEF2KMT, TADA1, CELSR2, NANP, KMT5B, EPC1, CENPT, SNTA1, H2AC7, MRPS22, IQCB1, ATP5F1B, KAT5, STRAP, ATP5MGL, SRF, CAND1, KRTAP4-11, HAPLN2, ANKMY2, SKAP2, LCMT1, USP10, SUPT20H,
NCOA6, VDAC2, LMO7DN, PCYT1A, REV3L, PCGF1, FXN, ARHGAP24, TAF6L, SARNP, DHX35, LPCAT3, PSMD8, YARS2, LPGAT1, TPRKB, BRAF, RAP1A, PPP1CA, MRPL23, NFRKB, AP3M2, DHX36, RPL24, KRTAP19-6,
HNRNPH3, RRAS2, STK3, RBM44, MRPL37, ZNF404, BRD8, MRPL45, HNRNPA1, CCDC43, GOLT1B, ANGPTL5, VARS2, WDR26, SINHCAF, CWC25, GTF3C3, TRIM37, KIF3A, CD2BP2, BCLAF1, CCDC86, CACNG2, KRTAP5-3, MAD2L1BP,
ETFRF1, MTIF2, MRPL28, THAP5, CACNG6, HIGD1A, PPP1R35, AK4, VPS50, AP3B1, NUP188, MAP3K4, KDM2A, GTF2IRD2B, ATL1, TTC19, PTMS, HNRNPA1L2, ROCK1, AZGP1, LGI1, NRDC, NCAPH2, CDS2, PI4KA,
ACTB, ITM2B, MEAF6, SKP2, TAP1, CEP104, ISYNA1, DEFB103A, HSPD1, ZNF732, IDI1, CNOT1, ZNF69, SSR1, DNAJC30, ALG10, KANSL1, DPM1, RBMS1, MITD1, FAAP20, CAMLG, C16orf90, CDK12, ADHFE1,
METTL3, SHC3, SCARB2, PPFIA1, WASF2, ATXN7L3, MAPK1, RABL2A, CADM4, MESD, RBM45, MRPL21, DEFB129, KISS1, RAD9B, KAT2A, GZF1, BCORL1, SCAF1, PIGC, SGF29, WBP1, RAB10, SMAGP, MRPL11,
ITGAV, THAP11, MIXL1, LMOD1, AK3, KMT2B, DPPA3, METTL5, H3-3B, C6orf62
